Organism: Homo sapiens
Source: Harmonizome dataset Tahoe Therapeutics Tahoe 100M Perturbation Atlas
Set type: drug perturbation
Association: gene-drug perturbation associations by differential expression of gene following drug perturbation
Measurement: gene expression by RNA-seq

Increased expression (100):
- HSP90AB1 (heat shock protein 90 alpha family class B member 1)
- HSP90B1 (heat shock protein 90 beta family member 1)
- VEGFA (vascular endothelial growth factor A)
- TMSB4X (thymosin beta 4 X-linked)
- NPM1 (nucleophosmin 1)
- MYH9 (myosin heavy chain 9)
- AHNAK (AHNAK nucleoprotein)
- UBC (ubiquitin C)
- DSPP (dentin sialophosphoprotein)
- LAMC2 (laminin subunit gamma 2)
- PTMA (prothymosin alpha)
- LDHA (lactate dehydrogenase A)
- CALR (calreticulin)
- MYL6 (myosin light chain 6)
- RPS3 (ribosomal protein S3)
- TPM3 (tropomyosin 3)
- KRT18 (keratin 18)
- CANX (calnexin)
- BHLHE40 (basic helix-loop-helix family member e40)
- HSPA8 (heat shock protein family A (Hsp70) member 8)
- GRB10 (growth factor receptor bound protein 10)
- ENO1 (enolase 1)
- RPS12 (ribosomal protein S12)
- RACK1 (receptor for activated C kinase 1)
- RPL4 (ribosomal protein L4)
- FAM13A (family with sequence similarity 13 member A)
- EEF1A1 (eukaryotic translation elongation factor 1 alpha 1)
- PPP1R15A (protein phosphatase 1 regulatory subunit 15A)
- SQSTM1 (sequestosome 1)
- HMGB2 (high mobility group box 2)
- RPS27A (ribosomal protein S27a)
- HDGF (heparin binding growth factor)
- STAT1 (signal transducer and activator of transcription 1)
- APLP2 (amyloid beta precursor like protein 2)
- LAMB3 (laminin subunit beta 3)
- ARRDC3 (arrestin domain containing 3)
- EEF2 (eukaryotic translation elongation factor 2)
- HNRNPU (heterogeneous nuclear ribonucleoprotein U)
- G0S2 (G0/G1 switch 2)
- EPCAM (epithelial cell adhesion molecule)
- GPX4 (glutathione peroxidase 4)
- RPL14 (ribosomal protein L14)
- RPL3 (ribosomal protein L3)
- PARP14 (poly(ADP-ribose) polymerase family member 14)
- RPL13A (ribosomal protein L13a)
- CSDE1 (cold shock domain containing E1)
- RPS17 (ribosomal protein S17)
- BZW1 (basic leucine zipper and W2 domains 1)
- SET (SET nuclear proto-oncogene)
- AHNAK2 (AHNAK nucleoprotein 2)
- TPT1 (tumor protein, translationally-controlled 1)
- KRT8 (keratin 8)
- DNAJC5 (DnaJ heat shock protein family (Hsp40) member C5)
- PLEC (plectin)
- SPTBN1 (spectrin beta, non-erythrocytic 1)
- RAI14 (retinoic acid induced 14)
- PLAU (plasminogen activator, urokinase)
- IRF6 (interferon regulatory factor 6)
- EEF1G (eukaryotic translation elongation factor 1 gamma)
- FBXO32 (F-box protein 32)
- ANXA2 (annexin A2)
- PDIA6 (protein disulfide isomerase family A member 6)
- TNIP1 (TNFAIP3 interacting protein 1)
- LPP (LIM domain containing preferred translocation partner in lipoma)
- RPL37A (ribosomal protein L37a)
- DYNC1H1 (dynein cytoplasmic 1 heavy chain 1)
- KDM3A (lysine demethylase 3A)
- KRT7 (keratin 7)
- RPL23 (ribosomal protein L23)
- HLA-A (major histocompatibility complex, class I, A)
- RPL37 (ribosomal protein L37)
- EIF4G2 (eukaryotic translation initiation factor 4 gamma 2)
- MACF1 (microtubule actin crosslinking factor 1)
- EIF2AK2 (eukaryotic translation initiation factor 2 alpha kinase 2)
- PGK1 (phosphoglycerate kinase 1)
- APP (amyloid beta precursor protein)
- RHOA (ras homolog family member A)
- MX1 (MX dynamin like GTPase 1)
- IFIT3 (interferon induced protein with tetratricopeptide repeats 3)
- CTSB (cathepsin B)
- BNIP3L (BCL2 interacting protein 3 like)
- PKM (pyruvate kinase M1/2)
- HNRNPA1 (heterogeneous nuclear ribonucleoprotein A1)
- HSP90AA1 (heat shock protein 90 alpha family class A member 1)
- ANP32E (acidic nuclear phosphoprotein 32 family member E)
- LNPEP (leucyl and cystinyl aminopeptidase)
- HNRNPA2B1 (heterogeneous nuclear ribonucleoprotein A2/B1)
- RPL27 (ribosomal protein L27)
- RPS18 (ribosomal protein S18)
- SFTPA2 (surfactant protein A2)
- SUPT5H (SPT5 homolog, DSIF elongation factor subunit)
- RPL7 (ribosomal protein L7)
- SRRM2 (serine/arginine repetitive matrix 2)
- EIF4H (eukaryotic translation initiation factor 4H)
- CALM2 (calmodulin 2)
- SEMA3B (semaphorin 3B)
- MSN (moesin)
- IFI6 (interferon alpha inducible protein 6)
- ANP32A (acidic nuclear phosphoprotein 32 family member A)
- EIF3A (eukaryotic translation initiation factor 3 subunit A)

Decreased expression (100):
NDRG1 GAPDH RPL35A TMSB10 FN1 HMGA1 ACTG1 ALCAM SMURF1 GOLGA4 MT2A TSC22D2 ERBIN S100A6 DCBLD2 LOC112694756 RAB7A FAM3C NPEPPS TXNRD1 RPL34 RBM25 GBE1 SLC38A1 ELL2
GNAS GPRC5A EGR1 RICTOR TJP1 NIPBL FHIP1A KPNB1 RPLP1 DLG1 ABL2 STRN3 ZFAND3 EXT1 KMT2E CCNI ZSWIM6 RPS19 PABPC1 DTNA PTPN12 RNF19A ARID4B JMJD1C AKAP13
BLZF1 SMC4 TUBB4B HSPA5 TRIO POTEF CLDN4 TMEM165 UBE2D3 CD55 CDCP1 CCNL1 MAP4 RASAL2 OCLN RUNX1 EPS8 USP15 G2E3 ZFAND6 TXNIP CENPE RALGPS2 PIAS1 ANKRD28
OSMR MYO6 MIS18BP1 MBNL1 SREK1 IGF2BP2 NF1 SERPINB1 ADNP ARIH1 MAP4K5 VGLL3 UGCG SPAG9 UBE2H UBE2B CD2AP NUP54 ASH1L ANTXR2 COPB2 NCEH1 AP3B1 RRAS2 HNRNPD

Set: Adagrasib_NCI-H2347
Adagrasib perturbation in NCI-H2347 cell line (Tahoe Therapeutics)
